Gene list: BRD-K42191735_buparlisib_SKBR3_3_h_0.04_um
Species: Homo sapiens
Database: Harmonizome dataset LINCS L1000 CMAP Signatures of Differentially Expressed Genes for Small Molecules
Set type: small molecule perturbation
Association: gene-small molecule associations by differential expression of gene following small molecule perturbation
Measurement: gene expression by L1000 assay

Increased expression (39):
- PLIN2 (perilipin 2)
- FCGR2C (Fc gamma receptor IIc (gene/pseudogene))
- MCOLN1 (mucolipin TRP cation channel 1)
- DHRS3 (dehydrogenase/reductase 3)
- ACTG2 (actin gamma 2, smooth muscle)
- CD36 (CD36 molecule (CD36 blood group))
- ID4 (inhibitor of DNA binding 4)
- TNFSF10 (TNF superfamily member 10)
- BBOX1 (gamma-butyrobetaine hydroxylase 1)
- ACP5 (acid phosphatase 5, tartrate resistant)
- TXNIP (thioredoxin interacting protein)
- SCGB2A2 (secretoglobin family 2A member 2)
- GPNMB (glycoprotein nmb)
- ASRGL1 (asparaginase and isoaspartyl peptidase 1)
- TCN1 (transcobalamin 1)
- VTCN1 (V-set domain containing T cell activation inhibitor 1)
- IDE (insulin degrading enzyme)
- FOS (Fos proto-oncogene, AP-1 transcription factor subunit)
- PDGFRA (platelet derived growth factor receptor alpha)
- DPYSL3 (dihydropyrimidinase like 3)
- IGFBP2 (insulin like growth factor binding protein 2)
- TNS1 (tensin 1)
- FAM13A (family with sequence similarity 13 member A)
- IGF1 (insulin like growth factor 1)
- ARID5B (AT-rich interaction domain 5B)
- DPP4 (dipeptidyl peptidase 4)
- WLS (Wnt ligand secretion mediator)
- PDZK1IP1 (PDZK1 interacting protein 1)
- WT1 (WT1 transcription factor)
- GARRE1 (granule associated Rac and RHOG effector 1)
- C5AR1 (complement C5a receptor 1)
- 1060P11.3
- KLK11 (kallikrein related peptidase 11)
- UCP2 (uncoupling protein 2)
- OXTR (oxytocin receptor)
- CRABP2 (cellular retinoic acid binding protein 2)
- RNASE1 (ribonuclease A family member 1, pancreatic)
- FCGR2A (Fc gamma receptor IIa)
- CXCL14 (C-X-C motif chemokine ligand 14)

Decreased expression (18):
- KRT19 (keratin 19)
- SLC7A5 (solute carrier family 7 member 5)
- SATB1 (SATB homeobox 1)
- PTGER4 (prostaglandin E receptor 4)
- PTP4A1 (protein tyrosine phosphatase 4A1)
- SNAP25 (synaptosome associated protein 25)
- ID1 (inhibitor of DNA binding 1)
- CD34 (CD34 molecule)
- HDGFL3 (HDGF like 3)
- JADE2 (jade family PHD finger 2)
- KRT17 (keratin 17)
- MICAL2 (microtubule associated monooxygenase, calponin and LIM domain containing 2)
- ITM2A (integral membrane protein 2A)
- CHGB (chromogranin B)
- SQLE (squalene epoxidase)
- AKR1C3 (aldo-keto reductase family 1 member C3)
- TGFBR2 (transforming growth factor beta receptor 2)
- XYLT1 (xylosyltransferase 1)
